Set: RP13-20L14.6-ASO_G0265458_AD_03-DEGs (part 2 of 2)
Species: Homo sapiens
Database: Enrichr library FANTOM6 lncRNA KD DEGs
Set type: genes differentially expressed after knockdown, knockout, mutation or overexpression of the named gene
Resource: https://fantom.gsc.riken.jp/6/

Down-regulated or lower, continued:
CREB3L1, CRELD2, CREM, CRIM1, CRIP2, CRTC3, CRY2, CRYBG1, CSDC2, CSF1, CSMD2, CSTPP1, CTBP1, CTDSP2, CTF1, CTHRC1, CTNNA1, CTNNAL1, CTNNBIP1, CTSO, CTU2, CTXN1, CUL4A, CUL9, CXCL12,
CXXC5, CYB5R3, CYC1, CYLD, CYP17A1-AS1, CYP26B1, CYP27A1, CYP2U1, CYP4V2, CYREN, CYTH3, DAAM1, DAAM2, DACT1, DALRD3, DAPK2, DAZAP1, DBF4, DBF4B, DBNDD2, DCAF10, DCHS1, DCLK2, DCLRE1A, DCLRE1C,
DCPS, DCTD, DCUN1D4, DDAH1, DDX42, DEF6, DEK, DEMA1, DENND2D, DENND4B, DENND5B, DEPDC1B, DERL3, DET1, DGCR6L, DGKD, DGKE, DHCR24, DHFR, DHRS13, DIAPH2, DIDO1, DIP2C, DIRAS3, DKK3,
DLC1, DLG1, DLG5, DLGAP5, DM1-AS, DMC1, DMKN, DNAAF2, DNAH5, DNAJA3, DNAJB11, DNAJB5, DNAJC4, DNM1, DNM3, DNMT3A, DNPH1, DNTTIP1, DOCK10, DOCK11, DOCK5, DOK6, DONSON, DPF3, DPM3,
DPP4-DT, DPY19L4, DPYSL3, DRAP1, DSEL, DTD1, DYNC2I1, DYNC2I2, DYNLL2, DYNLT2B, DYRK1A, DYRK2, DZANK1, E2F1, EBF1, ECPAS, EDC4, EDEM3, EDIL3, EEF1AKMT2, EEFSEC, EEPD1, EFCAB14, EFEMP1, EFEMP2,
EFNA5, EFNB3, EGLN2, EGR1, EHBP1, EHD2, EHD3, EHD4, EHMT1, EID3, EIF2AK4, EIF2B1, EIF4EBP1, EIF4G3, EIF5A, ELAVL1, ELFN1, ELOVL2, ELP1, EMC9, EMILIN2, EML1, EML3, EML4, ENKD1,
ENOSF1, ENOX1, ENTPD5, EPB41L1, EPB41L2, EPB41L3, EPHB4, EPM2A, ERCC6L, ERMP1, ERRFI1, ESYT1, ETF1, ETS2, ETV1, EVA1C, EVC2, EVI5, EVL, EXD3, EXOC3, EXOC4, EXOSC4, EXOSC6, EXT1,
EXT2, EZH2, F2R, FADS1, FAIM2, FAM149B1, FAM156B, FAM167A, FAM171A1, FAM199X, FAM20A, FAM20C, FAM222B, FAM228B, FAM234A, FAM43A, FAM86C2P, FAM86EP, FAM89A, FAM8A1, FANCA, FANCD2, FANCG, FAR1, FARP1,
FARP2, FASTK, FBF1, FBLIM1, FBLN1, FBLN2, FBN1, FBXO21, FBXO27, FBXO34, FBXO4, FBXO43, FBXO48, FBXO5, FBXW11, FBXW2, FCHSD2, FEM1C, FENDRR, FER, FES, FGD5-AS1, FGD6, FGF13, FGF14-AS2,
FHDC1, FHL1, FILIP1L, FKBP9, FLNA, FLOT1, FLOT2, FLT1, FLYWCH2, FMN2, FMNL2, FN3KRP, FNBP4, FNDC10, FNDC3B, FNDC4, FOS, FOSL2, FOXF1, FOXF2, FOXM1, FOXO3, FOXP1, FOXQ1, FRMD3,
FRMD5, FRYL, FSCN1, FSD1, FTX, FYN, FZD2, FZD7, GAB2, GADD45GIP1, GALK1, GALK2, GALNS, GALNT11, GALNT16, GALNT7, GAS1, GAS1RR, GAS6, GAS7, GATAD2A, GATD1-DT, GCAT, GCNT1, GCSH,
GDF1, GEM, GFER, GFOD3P, GFPT2, GFRA1, GGCT, GHR, GIGYF2, GIHCG, GLI1, GLI3, GLIPR2, GMCL1, GMEB2, GMPPB, GNPTG, GOLM1, GOLM2, GORASP1, GPAA1, GPC4, GPCPD1, GPR137, GPR137C,
GPR153, GPR173, GPRASP2, GPRC5B, GPSM2, GPT2, GRB2, GREM1-AS1, GREM2, GRIK1-AS2, GRINA, GRK4, GRK6, GRTP1, GTF2IRD2B, GTPBP1, GTSE1, GUCD1, GUF1, GULP1, GUSBP5, H1-0, H1-10, H6PD, HABP4,
HACD1, HACD3, HACD4, HAGHL, HAPSTR1, HAUS5, HBP1, HCFC1R1, HDAC8, HECTD1, HERC2P9, HERPUD1, HERPUD2, HHAT, HHEX, HIBADH, HIC1, HIF1AN, HINT2, HIP1, HIPK2, HIPK3, HIVEP2, HIVEP3, HJURP,
HK1, HLCS, HLX, HMG20B, HMGA2, HMGB2, HMGN1, HNMT, HNRNPAB, HNRNPDL, HNRNPL, HNRNPLL, HNRNPM, HNRNPUL2, HNRNPUL2-BSCL2, HOOK3, HP1BP3, HPS3, HPSE, HR, HS2ST1, HS3ST3A1, HS3ST5, HSD17B8, HTR2B,
HUNK, HUWE1, HYAL2, ICMT, IDH2, IER5L, IFNGR2, IGF2BP3, IGFBP2, IGFBP3, IGFBP4, IGFBP6, IGFLR1, IL17RA, IL17RB, IL17RD, IL1R1, IL6ST, ILRUN, IMPA2, IMPACT, IMPDH1, INAFM1, INCENP, INF2,
INKA1, INO80, INPP5A, INTS1, INTS14, IP6K1, IPO8, IQCN, IRAG1, IRS1, IRX3, ISCA2, ISM1, ITFG1, ITGA11, ITGA5, ITGA8, ITGAV, ITGB1, ITGB3, ITGBL1, ITM2C, ITSN1, JAK1, JAM2,
JAM3, JOSD1, JOSD2, JUNB, KALRN, KANK2, KAT14, KAT2B, KAT6B, KAT8, KATNIP, KAZN, KCNC4, KCNJ2-AS1, KCNK2, KCNS2, KCNS3, KCNT2, KCTD9, KDM1A, KDM1B, KDM5D, KIAA0319L, KIAA1614, KIAA1755,
KIAA1958, KIF11, KIF13A, KIF1C, KIF22, KIF5B, KIFC2, KIT, KLF4, KLHDC2, KLHDC3, KLHDC9, KLHL13, KLHL2, KLHL24, KMT5A, KNSTRN, KPNA4, KPTN, KRAS, KREMEN1, KRT80, KRTAP1-5, KTN1, LAMA2,
LAMA3, LAMA4, LAMA5, LATS1, LATS2, LEF1, LEMD2, LGALS3, LGR4, LHPP, LIAT1, LIFR, LIMS2, LIN52, LIN7B, LINC00954, LINC01273, LINC01465, LINC01535, LINC01637, LINC01775, LINC02166, LINC02593, LIPC, LMBR1,
LMNB2, LMO7, LOC100130207, LOC100130370, LOC100288637, LOC100505715, LOC101927480, LOC101927609, LOC101928438, LOC101929710, LOC105372522, LOC107984948, LOC124904154, LOC124904942, LOC730098, LONP1, LOXL2, LPAR1, LPAR3, LRATD1, LRBA, LRCH1, LRCH4, LRIG3, LRP12,
LRP5, LRPPRC, LRRC1, LRRC32, LRRC45, LRRC59, LRRC73, LRRC74BNL, LRRC75A, LRRCC1, LRRFIP1, LRRFIP2, LRRK1, LSAMP, LSM14A, LSS, LTK, LYPD6, LYRM1, MACROH2A1, MACROH2A2, MAD2L2, MADD, MAGI2-AS3, MALAT1,
MALSU1, MAML2, MAMLD1, MAN1A1, MAN1A2, MAN1C1, MANF, MANSC1, MAP1B, MAP2K5, MAP3K12, MAP3K2, MAP3K4, MAP3K5, MAP3K7, MAP4K2, MAP7D1, MAPK7, MAPK9, MAPKAP1, MARCHF9, MARCKSL1, MARF1, MARK3, MARVELD1,
MATN2, MAZ, MBD6, MBOAT1, MBOAT2, MCAM, MCCC1, MCM3, MCM4, MCM6, MCM7, MCM9, MCOLN3, MCTP2, MCU, MCUB, MDFIC, ME3, MEA1, MECP2, MED14, MED22, MEF2A, MEIS3, MELK,
METTL25B, METTL9, MFSD6, MGMT, MGRN1, MHENCR, MIAT, MIB1, MICAL2, MIDEAS, MIEN1, MINK1, MIPEP, MIR100HG, MIR199A2, MIR301B, MIR3181, MIR4512, MIR4767, MIR4999, MIR924HG, MIS18A, MIS18BP1, MKI67, MKS1,
MKX, MLPH, MMD, MMP11, MMS22L, MN1, MNAT1, MNMIP1, MORN1, MOXD1, MPG, MPST, MRC2, MRGPRF-AS1, MROH8, MRPL11, MRPL16, MRPL37, MRPL38, MRPL41, MRPS25, MRPS26, MRPS28, MRPS34, MRPS6,
MRTFB, MSH3, MSL1, MSRA, MST1, MSX2, MT1M, MTA1-DT, MTCH1, MTCL1, MTERF3, MTHFD1L, MTOR, MTSS2, MUC1, MXD3, MXRA5, MYBL1, MYBL2, MYCBP, MYDGF, MYH10, MYLK, MYO10, MYO1B,
MYO1C, MYO1D, MYO9A, MYO9B, N4BP2, NAA20, NAAA, NAALADL2, NAB2, NACAD, NALF1, NARS2, NAV1, NCALD, NCKAP5, NCKAP5-AS2, NCOR1, NDUFAF2, NDUFAF6, NDUFS3, NECAB3, NECTIN2, NEK4, NEK7, NEK9,
NEMP2, NEMP2-DT, NFAT5, NFATC2IP, NFIL3, NFKBID, NHS, NID1, NID2, NIPAL2, NIPBL, NIPSNAP1, NISCH, NKTR, NLGN1, NLN, NME7, NMT2, NOL7, NPAS2, NPB, NPHP4, NPTN, NPTX1, NR2F1-AS1,
NRBP2, NRGN, NSD3, NSMAF, NT5C, NT5DC1, NTAN1, NTHL1, NTM, NTN4, NTNG1, NUBPL, NUDT13, NUDT22, NUMBL, NUP133, NUP98, NXN, NXT1, OBSL1, ODAD2, OLFML2A, ORAI2, OSBPL10, OSBPL11,
OSR1, OSR2, OXLD1, OXTR, P4HA3, PAAF1, PABIR2, PABPC1L, PACSIN3, PALLD, PALM2AKAP2, PAOX, PAPOLA, PAQR4, PAQR8, PARAIL, PARN, PARP16, PARVA, PATJ, PAX8, PBRM1, PBX3, PC, PCBP3,
PCDHGA2, PCDHGA3, PCDHGA4, PCDHGA5, PCDHGB2, PCED1A, PCGF6, PCIF1, PCK2, PCNX2, PCOTH, PCSK9, PCYT2, PDE1C, PDE5A, PDE8A, PDE9A, PDGFD, PDGFRB, PDK1, PDS5B, PDXK, PDXP, PEA15, PEAK1,
PEDS1-UBE2V1, PET117, PEX10, PEX13, PFDN2, PFN1, PGAP4, PGBD1, PGGHG, PGM5, PGP, PHAX, PHF1, PHF13, PHF19, PHF20L1, PHLDA1, PHLPP2, PHTF2, PHYHD1, PIANP, PIF1, PIGK, PIGQ, PIGX,
PIK3C2A, PIK3R1, PIKFYVE, PIM1, PIM3, PIMREG, PIN1, PIP4K2A, PIP5K1C, PITPNM3, PITX1, PITX1-AS1, PKN3, PKP4, PLA2R1, PLCB3, PLCL1, PLD1, PLEKHA6, PLEKHG1, PLEKHG2, PLEKHH2, PLEKHH3, PLEKHJ1, PLEKHO1,
PLK1, PLPP1, PLXNC1, PMM1, PNKP, PNPT1, POC1A, PODN, POGLUT3, POLA1, POLD1, POLE4, POLG, POLI, POP5, PPARG, PPCS, PPIP5K2, PPL, PPM1D, PPM1M, PPP1CA, PPP1R35, PPP1R37, PPP2R3A,
PPP2R5A, PPP2R5D, PPP2R5E, PPP3CC, PPP4C, PRADC1, PRC1, PRDM2, PRDM5, PRDX6-AS1, PRELID1, PRICKLE2, PRKAR1B, PRKCA, PRKD3, PRKDC, PRKG1, PRMT2IP, PRMT6, PROB1, PROCA1, PRP4K, PRR16, PRRC2A, PRRT2,
PRRT3, PRRX2, PRSS12, PRSS23, PRSS27, PRUNE2, PRXL2B, PSD3, PSIP1, PSMB8-AS1, PSMC3IP, PSME3, PSMG1, PSMG4, PSRC1, PTGER1, PTGER2, PTGER3, PTGES3L, PTGFRN, PTGIS, PTMS, PTOV1-AS1, PTPMT1, PTPN11,
PTPN2, PTPN23, PTPN9, PTPRM, PTPRN, PTPRS, PTX3, PXDN, PXMP2, PXN, PYCARD, PYCR3, PYGO2, QDPR, QSER1, QTMAN, R3HDM4, RAB11B-AS1, RAB15, RAB27A, RAB28, RAB3B, RAB40B, RAB43, RABGAP1,
RABGAP1L, RABL2A, RABL2B, RAD23B, RAD54L2, RAET1G, RAI14, RALGPS2, RAMP1, RANBP1, RAP1A, RAP1B, RAPH1, RARRES2, RASA2, RASA3, RASAL2, RASD1, RASGRP2, RASL12, RASSF1, RASSF3, RB1CC1, RBBP7, RBL1,
RBL2, RBM17, RBM42, RBM4B, RBM5, RBM6, RBMS3, RC3H1, RCAN3, RCE1, RCOR1, RECK, RECQL4, RECQL5, REEP3, RELB, REPIN1, REST, REV3L, REXO2, RFFL, RFWD3, RFX7, RGCC, RGS4,
RGS7, RHBDD2, RHBDL1, RHEB, RHOBTB3, RIMKLB, RING1, RIPOR2, RMC1, RMI2, RNA5SP283, RNF114, RNF144A, RNF150, RNF152, RNF157, RNF166, RNF168, RNF217, RNF26, RNF5, RNLS, RNU1-1, RNU1-18P, RNU2-63P,
RNU4ATAC, RNU5A-8P, RNU5D-1, RNU5D-2P, RNU5F-1, RNU6-2, RNU6-9, RNU7-1, RNVU1-15, RNVU1-21, RNVU1-22, RNVU1-6, ROBO2, ROGDI, ROR1, RP9P, RPGR, RPIA, RPL13P5, RPS19BP1, RPS2P32, RPS6KA4, RPS6KB2, RPS6KC1, RRBP1,
RSPO3, RTN4RL1, RUFY2, S1PR2, S1PR3, SACK1D, SACS, SAE1, SALL2, SAMD1, SAMD11, SAMD14, SAMD5, SANBR, SAP130, SAPCD2, SARDH, SATB1, SBF2, SCARA3, SCARB1, SCD, SCN1B, SCN5A, SCN8A,
SCN9A, SCO1, SCRN1, SCRN3, SCYL1, SDC2, SDF2L1, SDHA, SDK1, SDR39U1, SEC24C, SEC24D, SEC63, SEMA3A, SEMA5A, SEMA6A, SENP6, SEPTIN11, SEPTIN4, SEPTIN5, SEPTIN9, SERAC1, SERINC2, SERP2, SERPINB9,
SERPINE2, SERPINF1, SESN3, SET, SETBP1, SETD3, SFMBT1, SFMBT2, SFRP1, SGMS1, SGPP1, SH3BP1, SH3PXD2B, SH3RF3, SHANK2, SHARPIN, SHCBP1, SHISA4, SHKBP1, SHMT1, SHPK, SHROOM3, SIAH1, SIGMAR1, SIK2,
SIK3, SIL1, SIN3B, SIPA1, SIPA1L1, SIPA1L3, SIRT3, SKIC3, SLBP, SLC10A3, SLC12A2, SLC14A1, SLC19A1, SLC25A11, SLC25A16, SLC25A29, SLC25A35, SLC25A43, SLC27A3, SLC29A2, SLC2A10, SLC2A13, SLC2A4RG, SLC2A6, SLC2A9,
SLC30A9, SLC35B2, SLC35F5, SLC35G2, SLC38A10, SLC38A11, SLC38A2, SLC39A6, SLC41A2, SLC43A2, SLC44A2, SLC4A7, SLC5A3, SLC7A1, SLC7A14, SLC9A6, SLC9A9, SLC9D1, SLCO2A1, SLCO4A1, SLIT2, SLIT3, SLX9, SMAD3, SMAD6,
SMARCA1, SMARCA2, SMARCA4, SMARCD2, SMARCD3, SMC4, SMCHD1, SMDT1, SMG5, SMIM1, SMIM19, SMPD1, SMPD3, SNAI2, SNAP25, SNED1, SNHG10, SNHG28, SNRNP25, SNRPN, SNTA1, SNTB1, SNTB2, SNURF, SNX18,
SNX19, SNX3, SNX7, SNX8, SNX9, SOBP, SOCS1, SOCS2, SOCS2-AS1, SOCS5, SORBS3, SORL1, SORT1, SPAG16, SPAG9, SPATA1, SPATA6, SPATS2L, SPC24, SPECC1, SPG11, SPHKAP, SPIN1, SPIN4, SPOCK1,
SPON2, SRCAP, SRD5A1, SRGAP1, SRP14, SRP68, SRPK2, SRR, SSBP2, SSH1, SSH3, SSPN, SSX2IP, ST3GAL2, ST3GAL4, ST6GALNAC6, ST7-AS1, STAC, STC1, STK17A, STK32C, STK33, STK39, STOML1, STRADB,
STS, STX12, STX18, STX18-AS1, STX2, STX4, STXBP6, SUCLG2, SUDS3, SUGP1, SUGT1P3, SUPT20H, SURF4, SVIL, SYMPK, SYNJ2, SYPL2, SYT1, SYT11, SYTL2, TACC3, TADA3, TAF10, TAF4B, TAF5,
TAFAZZIN, TAOK3, TBC1D16, TBC1D20, TBC1D22A, TBC1D4, TBC1D8, TBX1, TBX2, TBX2-AS1, TCEA2, TCEAL3, TCF7, TCIRG1, TCTN1, TCTN2, TEAD2, TEDC1, TEDC2-AS1, TEF, TELO2, TENM3, TENT5C, TET1, TEX2,
TEX261, TGFBR3L, THAP4, THBS1, THBS3, THEM6, THOC3, THRB, THSD4, TIAM2, TICRR, TIMELESS, TK2, TLCD1, TLCD2, TLCD3A, TLE1, TLK2, TLN2, TMED2, TMED8, TMEM116, TMEM129, TMEM134, TMEM158,
TMEM17, TMEM176A, TMEM181, TMEM183A, TMEM184B, TMEM198, TMEM198B, TMEM200A, TMEM200B, TMEM203, TMEM214, TMEM217, TMEM220, TMEM231, TMEM245, TMEM25, TMEM250, TMEM260, TMEM276-ZFTRAF1, TMEM42, TMEM51, TMEM74, TMEM94, TMEM9B-AS1, TMOD2,
TMPO, TMPO-AS1, TMUB1, TMX4, TNFRSF11B, TNFRSF19, TNFRSF1B, TNFRSF21, TNFRSF6B, TNIK, TNKS, TNNT1, TNS3, TOMM34, TOMM40, TOP2A, TOR1B, TOX, TOX-DT, TOX2, TP53I11, TPGS2, TPM1, TPM2, TPM4,
TPR, TPST1, TPTEP1, TPX2, TRADD, TRAP1, TRAPPC12, TRAPPC9, TRHDE, TRIB3, TRIM44, TRIM52-AS1, TRIM62, TRIM7, TRIP13, TRNP1, TRPA1, TRPC3, TRRAP, TSC2, TSEN34, TSHZ3, TSPAN3, TSPAN31, TSPOAP1,
TSPOAP1-AS1, TSPYL3, TSSC2, TTBK2, TTC28, TTC3, TTC39C, TTC7A, TTLL1, TTLL3, TTLL5, TTLL7, TTYH3, TUBA1A, TUBB2A, TUBB2B, TUBGCP3, TULP4, TUT4, TXNDC16, TYMS, UACA, UBA2, UBE2C, UBE2E2,
UBE2E3, UBE2G1, UBE2H, UBE2I, UBE2S, UBE2Z, UBL3, UBP1, UBQLN1, UBTD1, UCHL5, UCK1, UGDH, UHMK1, UHRF2, UNC119B, UNC13B, UNG, UPF1, UQCC1, UQCRFS1, UROS, USP1, USP21, USP38,
USP39, USP40, USP46-DT, USP53, USP6NL, USP9X, USPL1, UTRN, UVRAG, VAC14, VANGL1, VAPA, VASH1, VASN, VGLL3, VMAC, VPS26B, VPS35L, VPS45, VPS53, VSIR, VTI1A, VWA8, WAPL, WARS2,
WASF2, WASF3, WASHC2A, WASHC2C, WASHC5, WBP1, WDFY3, WDR1, WDR19, WDR24, WDR25, WDR5, WDR62, WEE1, WIPI1, WNT11, WNT2, WNT2B, WNT5B, WRNIP1, XBP1, XPA, XPO6, XPOT, XPR1,
XRCC3, YWHAH, ZBTB2, ZBTB22, ZBTB4, ZBTB48, ZBTB7A, ZC3H12B, ZC3H3, ZC3HAV1L, ZC4H2, ZDHHC12, ZDHHC13, ZDHHC16, ZDHHC2, ZDHHC20, ZDHHC21, ZDHHC24, ZDHHC3, ZEB1-AS1, ZER1, ZFAND2A-DT, ZFAND3, ZFHX3-AS1, ZFHX4,
ZFP36, ZFP36L1, ZFP36L2, ZFP41, ZFP64, ZFP69, ZFYVE28, ZHX1-C8orf76, ZKSCAN4, ZMYM4, ZMYND11, ZNF107, ZNF138, ZNF232-AS1, ZNF233, ZNF253, ZNF254, ZNF302, ZNF318, ZNF324B, ZNF34, ZNF362, ZNF367, ZNF385D, ZNF404,
ZNF41, ZNF414, ZNF419, ZNF43, ZNF433, ZNF501, ZNF503, ZNF511, ZNF558, ZNF575, ZNF580, ZNF594, ZNF599, ZNF618, ZNF623, ZNF630, ZNF662, ZNF664, ZNF664-RFLNA, ZNF688, ZNF70, ZNF708, ZNF768, ZNF782, ZNF787,
ZNF789, ZNRF1, ZRANB3, ZSWIM7, ZYG11B, ZYX
